Set: carboplatin DB00958 human GSE49577 sample 3177
Species: Homo sapiens
Database: Enrichr library Drug Perturbations from GEO
Study: GSE49577
Set type: genes differentially expressed after treatment with a drug or compound
Resource: http://www.ncbi.nlm.nih.gov/geo/

Up-regulated or higher (392):
TICRR, KRT15, BBLN, MX1, RAB5C, CBR3, USP25, TLDC2, CENPW, REN, ORAI1, TINAGL1, CCN3, PDK1, MEG8, DDX20, PPP2R5B, KIF14, AMH, EPHX1, RUSC2, LDHB, APLP2, SCARNA7, GSK3A,
JPT1, CD164, CDH16, B3GNT6, SLC1A4, NCEH1, SEPTIN7, GBP3, STIL, TNFRSF11B, GALNT14, GPATCH8, PLAAT4, CGAS, HCP5, PSENEN, EIF3C, LOC101927248, SNORD62B, SNORA32, CCNB1, H4C8, DDX60L, SPRR3, RACGAP1,
CDK1, HERC6, PHLDB2, USP33, LMNB2, FAM43A, MYD88, CDCA3, H3C4, HMMR, CEACAM6, IFI44, S100A11, MYOM3, PMAIP1, TTLL12, VSIR, CLN6, CDC25B, MIR450A1, H2BC6, DEGS2, SNORA80A, NEURL1B, MYEOV,
ACTR3, RIPK3, DLGAP5, XPNPEP2, TACC3, CELSR2, S100A14, HACD4, HLA-DPA1, SYT13, NRIP3, ERGIC2, RRAD, SLC38A6, HIF1A, HTR1D, TMCO6, HLA-B, HDGFL3, ANTXR2, LRRC8A, SELENOW, TRIB3, GPX3, RNASEH2A,
EIF5B, INPP4B, LOC81691, HLA-DPB1, C4A, BIRC5, TNFSF10, SBDS, FOXM1, PIGR, TMEM47, EXOSC8, MLLT11, NOBOX, CYP2S1, AQP9, CYRIB, SIGMAR1, CDKN3, NUSAP1, PTTG3P, PBXIP1, YDJC, SNORA65, DNAJC2,
NUP54, GPSM2, BUB1, MED13L, MESP1, APPL1, H3C8, NEK2, MICALL1, ADAM8, AIDA, SEMA3C, KIF20A, TNKS2, FAM3D, CEP55, CCL28, PERP, CCNB2, CASP1, SLC5A1, IDI1, RRP1B, PLEKHO2, DEGS1,
SWI5, FLJ43681, CYSLTR2, THBS1, STC2, ARL4C, JOSD2, SLC7A5, HP, NBL1, TOP2A, TM4SF4, NMU, MNAT1, SNORD99, RPS28, LINC00597, OSBPL11, HLA-F, ZNF551, RPL23, PMS1, RHOB, TEAD3, AP2B1,
FTH1P3, NNMT, AP5B1, ANLN, SERPINB2, HECA, NDUFB9, TMPRSS4, HERC5, IGFBP4, POLR2D, SPON1, KLF6, OVOL1, TGM1, EIF3A, SACK1D, PDIA4, MLKL, USP6, HLA-E, ZG16B, ABLIM3, KLK5, CENPA,
IFIT2, RANBP9, MALL, INSM1, PLEKHA5, SAR1A, ZDHHC18, CTSS, SNORD36A, ST6GALNAC5, RNASEH2B, SRSF11, A2M, TOP1P2, ZNF185, GGCT, MTHFD1, ECT2, PIGZ, RPP25, CEP57, TMEM62, CHAF1B, DCXR, GLIPR2,
DHX58, SQOR, CENPQ, TLNRD1, IMPA1, MCM10, PTTG1, LMO2, MICB, TXNL1, MCTS1, WNT10A, SFN, SNORD13, GTSE1, ANXA13, SIRPA, TMCO4, TMEM171, CFAP45, SLC16A3, KLHL21, CDC45, KIAA0319, U2AF1,
ITPK1, RARRES1, IFI44L, NT5E, AURKB, UBE2C, PRR11, BAGE5, MAFB, KCNS3, INHBE, TCF24, KIF4A, MFN2, UBA6, KRT16, GADD45GIP1, ANXA3, GJA4, ANXA2P1, ARPC5L, RNF26, RPL7, GALNT18, WNT11,
TMEM222, CKAP2L, ADCY3, REEP4, BORA, PBK, DLST, MMP7, REEP1, RASD1, TUBA4A, FLNC, LHX1, HSPA1A, TSPAN12, EMC2, PTGES3, TMEM273, SNORD101, APH1A, CNNM1, RHOBTB3, CBS, ADCY9, AURKA,
CAPG, MRPL48, CD74, ISG15, DCAF4L1, OXGR1, PPP6R3, RIPPLY3, VPS4A, OASL, PIMREG, GTPBP2, MRPL15, H2BC4, ELOVL5, DEFB4A, IFIH1, CLDN23, IDH2, PTMA, ACSL1, EEF1A2, SPAG5, TCN1, KRT6C,
SAPCD2, NPLOC4, ZNF462, GMNN, SLC23A3, TIPE1, KRT6A, APOE, AMOT, RUMY4, PDZK1IP1, TRIM29, RAB3B, NIBAN1, MRPL47, PHYHD1, RSRP1, IFIT5, KPNA2, PSRC1, HEXA, HLA-G, SLC28A3, CIB2, SLC15A3,
TRAF2, RSAD2, PSMB9, GCNT3, IL1R1, GFOD1, ABCD1, GFUS, HJURP, PRC1, HLA-H, NCS1, ARRDC1, IGFBP5, RRN3, AKAP1, LAMP3, TAP1, SPON2, MIR657, BAMBI, TPX2, GDI2, TRIP10, TUBB3,
SLC1A5, EPSTI1, GPRC5A, TARS1, TOGARAM1, RPN2, RAB15, CRYAB, AQP5, WARS1, PPP1R3C, PRRX2, LCN2, SLC3A1, IFI30, SPIN4, SLC39A8

Down-regulated or lower (208):
ABTB1, ACSS1, ACTRT1, ADIPOQ, ADM, AFAP1L1, ALDH3A1, AMDHD2, ANGPTL6, ANXA10, ANXA5, BACC1, BCKDHA, BCL3, BEST4, BEX1, BEX3, BHLHE40, BTBD2, BTG2, C1orf115, C3orf36, C4orf51, CAPN12, CCL20,
CCT6B, CD81, CFAP69, CGB3, CHTOP, CIBAR1, COL20A1, CPS1, CPXM1, CRABP1, CTXN1, CXXC1, DKFZP564C152, DNALI1, ECRG4, EIF3CL, ELF1, EMX1, ENO4, FBN3, FBXL20, FCGRT, FER, FMO2, FOXP1-IT1,
FZD3, GAGE12G, GIGYF1, GNPDA1, GPI, GTF2IRD2, H1-5, H19, H4C12, HAVCR2, HBA2, HIBCH, HMGCS2, HOXA6, HSD17B14, HSPA6, IGFBP3, IQCN, ITM2C, ITPR1, KCNA10, KDM7A, KIFC2, KRTAP10-3, KRTAP12-2,
KRTAP13-4, LAMB2P1, LCN12, LINC00636, LINC00908, LINC00930, LOC100129034, LOC100505715, LOC100507521, LOC101929633, LOC400743, LPAR3, LPXN, LRRC4C, LTB, LZTFL1, MAOA, METTL27, MINAR2, MIR122, MIR149, MIR181A2HG, MIR21, MIR23B, MIR877,
MMP1, MMP10, MST1, MTURN, MXRA5, MYL12A, NAALADL1, NANOS3, NCBP2AS2, NDRG1, NEU4, NFKBIA, NOP9, NREP, NRG4, NYNRIN, OGDHL, OSM, OXTR, PABPC4L, PAN2, PCDHGA8, PDE6B, PEPD, PER3,
PEX1, PKD2L1, PLA2G10, PNCK, PNPLA7, PPFIA3, PPFIA4, PRICKLE4, PRKX, PRSS33, PTGDS, PTOV1, RABEP2, RAP1GAP, RCOR2, RPSA2, RUSF1, S100A2, S100A4, SALL2, SCAP, SCG5, SCGB1A1, SCGB2A1, SCGB3A1,
SEC62, SELENBP1, SEMA4C, SERGEF, SERTAD4-AS1, SF3B3, SLC35A5, SLC6A6, SMR3B, SNORA22, SNORA6, SNORD69, SPRR1A, SPSB3, SRPX, SSPOP, ST6GALNAC6, STK16, SYT11, TAF11, TBC1D10C, TCF7L2, TCP10L, TEAD2, TFDP2,
TFF3, TGOLN2, THBS4, TIMM13, TMEM100, TMEM145, TNF, TNFRSF14, TPT1-AS1, TRIM45, TTYH1, TXK, UBE2Q2P2, UGT1A10, VCX, VPS51, VSIG1, WASF3, WDR86, WNT6, WT1-AS, ZBTB10, ZBTB22, ZBTB46, ZFP36L2,
ZIC2, ZKSCAN1, ZNF10, ZNF143, ZNF20, ZNF502, ZNF785, ZNG1C
